# CDKL3

Organism: Homo sapiens
Source: Harmonizome dataset LINCS L1000 CMAP CRISPR Knockout Consensus Signatures
Set type: gene perturbation
Association: gene-gene associations by differential expression of gene A following perturbation of gene B
Measurement: gene expression by L1000 assay

cyclin-dependent kinase-like 3. The protein encoded by this gene is a member of cyclin-dependent protein kinase (CDK) family. CDK family members are highly similar to the gene products of Saccharomyces cerevisiae cdc28, and Schizosaccharomyces pombe cdc2, and are known to be important regulators of cell cycle progression. This gene was identified as a gene absent in leukemic patients with chromosome 5q deletion. This loss may be an important determinant of dysmyelopoiesis. Alternative splicing results in multiple transcript variants encoding different isoforms. [provided by RefSeq, Jul 2008] (NCBI Entrez Gene Database, 51265)

Increased expression (249):
DNAJA3, CXCL14, CXCL12, NEBL, FABP4, DPYSL3, LGALS13, DMD, C7, FHL1, HBB, ANOS1, TFDP1, THBS2, LYZ, IFRD2, FABP7, LSM5, CD36, SET, NRN1, TCN1, SORBS1, PTPRZ1, MYH10,
ARID4A, CA2, ADH1B, RCN2, HEY1, FBLN5, CADM1, COLEC11, LCP1, TNNC1, AQP1, HOMER1, OPHN1, RELN, DKK3, SPARC, CPVL, ASCL1, PSMA7, CARMIL1, BEX3, GAS1, ACKR3, NPY1R, EIF4EBP1,
ACTG2, CPE, BEX1, PTPRN2, ID1, WFDC1, MYBPC1, PDE4B, BMP7, EGR2, COG7, PROM1, NQO2, GPC3, SEZ6L2, CEACAM5, CD200, RET, PADI2, NEDD9, LIMCH1, TYRP1, PLN, TMEM50B, SFRP1,
CCNA2, ASH2L, OXTR, PEBP1, OLFM1, ID4, PLPBP, MAGEA3, CRABP1, ADO, CCN2, L1CAM, SRPX, NR2F1, FBL, DCN, FBXO11, POLR2I, NES, MAOB, EEF1A2, PRDX2, FCGBP, CLIC5, CLEC2B,
NOLC1, HSPD1, PBX1, PCSK1N, BIRC5, ALDOA, HACD3, FCN3, NFATC3, NUDT21, CDC42, LAGE3, MUC5AC, TUBB2B, PTGIS, CANX, PTGER4, COX5A, LAPTM4B, ERLIN2, KRT23, NR2F2, F3, ASF1B, SELL,
PRKAR2A, GSTM3, SOX11, AK4, NTRK2, ALDH5A1, RNASEH2A, RAB11FIP1, ALPL, ANXA3, FMO2, ADGRG6, ABLIM1, ABCA8, STATH, MRPL19, HPD, GPM6A, RAD54B, COL3A1, POLR3K, S100A8, EIF3K, CEACAM1, SLC25A15,
PXMP2, CFI, TNNT1, DCTPP1, SOBP, MATN2, KIF5C, EMP2, CSDE1, TRIM14, PTGS2, FZD6, APEX1, RBBP4, CELSR2, EIF5A, PTHLH, FGFR1, STOM, FZD1, U2AF1, LGALS3BP, NDUFAB1, ACTA2, TMEM204,
PAFAH1B3, PCLO, CAMTA1, MYBL2, PNO1, GEMIN2, MYOM2, MYL9, RUVBL1, CD93, SCNN1A, EIF2S3, TFPI, MYH11, SEMA3G, MPO, PLP1, CHEK1, HYOU1, DHFR, ATP1A1, TMSB15A, NUP93, PPA1, PIGP,
AOX1, PUF60, DAG1, SORBS3, APOA1, TGFBR2, RAB4A, DCTN4, CHRDL1, DARS2, B3GNT1, ASPN, COL10A1, MTHFD1, H2AZ2, NPM1, SLC35A5, PDLIM5, LUM, ATP9A, SEPHS1, MDH1, COL8A1, UBL4A, CNN2,
SNRNP25, MRPS18B, CADPS2, ADGRL2, CYP4B1, VBP1, SALL2, EDN1, HYAL1, ORM1, SMARCC1, PRKD3, MEN1, DAXX, F2R, GPI, RBM34, FRZB, GATD3, TOMM20, LMNB1, TAGLN, ADH1C, CRYAB

Decreased expression (249):
SERPINB2, CYP1B1, CHAC1, CPM, POU2AF1, SFN, ALDH2, REG1A, H2BC12, DSP, TPSAB1, CA12, H1-2, RAMP1, HERPUD1, WASHC4, CD9, REG3A, FKBP11, IPO13, NPC2, STK26, FAM117A, SMAD7, SLC7A8,
RNF19B, SLC3A2, PICALM, HMOX1, YBX3, RNASE1, EFNB2, SGMS1, STC1, SC5D, TFPI2, CD81, BLNK, LSS, DEGS1, PXN, CAPG, TGFBI, GAS6, CD79A, PLAAT3, LCN2, BASP1, SQLE, OSR2,
PENK, PMEPA1, LAMC2, PLAAT4, PLXNB2, MZB1, MINK1, SPAG9, H1-0, RELB, DUSP5, CTSZ, SLC7A11, FTH1, PARP12, LGALS3, TAX1BP3, BIK, GALNT1, CFB, PTK2B, BPGM, C2CD2, KLK11, PSEN1,
PERP, TNFAIP8, PDLIM4, CCNG2, KRT14, SUN1, MCOLN1, CLIC4, IFI27, SPON2, MKNK1, SYNE1, GEM, STEAP1, PTP4A1, DUSP10, HLA-DQA1, PAX5, TGM2, NBL1, PLAU, BTK, EFHD2, GPNMB, PEG10,
HSPB1, MX1, CCL20, TNFAIP2, SSBP2, FIS1, SLC7A5, CXCL13, CD37, ST6GAL1, KLRK1, CXCL1, EREG, SRC, KCTD5, CPSF4, SSX1, MPC2, CLGN, TGFA, ELOVL5, PTPRD, PAEP, NT5E, DGS2,
CALCOCO2, SMURF2, PGGHG, SWAP70, PLA2G7, HERC6, AMDHD2, NUPR1, TPST2, RAB9A, EML3, CAMKK2, WT1, MET, AGR2, DAPK1, KRT6A, RNF6, FUCA1, S100A14, PLCL2, ALOX5, ANPEP, INPP5A, MED15,
F13A1, BHLHE40, TWF1, ISG15, KRAS, ARAP1, AKAP8L, VGLL4, CTBP2, PRSS3, GRN, MYO1E, IL1R1, MYO1D, UBE2L6, TMPRSS2, NEAT1, ETNK1, RNF167, HGD, GPX1, PLPP3, PPFIA1, BLVRB, CD74,
TUT7, MBL2, CDKN1A, SQSTM1, TBC1D12, HMGCS1, NPTN, DEF8, SLC30A1, QPCT, SLC2A6, RIT1, GNLY, HIP1R, IL6R, TIPARP, HGS, NISCH, SREBF2, SLC75A1, NPC1, KIAA0930, EMP1, APOD, NDRG1,
ANXA4, HSD17B12, INHBA, BAD, ITGB4, IGFBP6, HDAC5, SHTN1, DNAJB2, TNFRSF17, SYNE3, LEF1, REG1B, CDCP1, STAT6, IGF2R, TCL1A, ARL8B, VEGFA, RRAGA, OFD1, PLXND1, LCK, GALNT3, MED13,
RAB7A, STAT4, WBP2, PIEZO1, EMP3, ZSWIM8, CXCL5, VAV3, LSR, CCL13, UPP1, GARS1, TUBB2A, RBM47, LYST, CAPN1, CENPU, JCHAIN, ABCC4, SNRNP70, USP3, WASF1, GPR88, MUC1

Link: https://ncbi.nlm.nih.gov/gene/51265
